# BRD-K13819402_-666_MCF7_6.0_h_10.0_um

Organism: Homo sapiens
Source: Harmonizome dataset LINCS L1000 CMAP Signatures of Differentially Expressed Genes for Small Molecules
Set type: small molecule perturbation
Association: gene-small molecule associations by differential expression of gene following small molecule perturbation
Measurement: gene expression by L1000 assay

Increased expression (13):
- 1060P11.3
- ABHD6 (abhydrolase domain containing 6, acylglycerol lipase)
- AZGP1 (alpha-2-glycoprotein 1, zinc-binding)
- CD24 (CD24 molecule)
- CDH1 (cadherin 1)
- FBN1 (fibrillin 1)
- FRZB (frizzled related protein)
- GABRE (gamma-aminobutyric acid type A receptor subunit epsilon)
- GAL (galanin and GMAP prepropeptide)
- HMGCS1 (3-hydroxy-3-methylglutaryl-CoA synthase 1)
- IER5 (immediate early response 5)
- MFAP5 (microfibril associated protein 5)
- MSMO1 (methylsterol monooxygenase 1)

Decreased expression (7):
MUC5B, EYA2, ENTPD3, ITGA6, FOXC1, APLP2, PRAME
